Gene list: CPC006 MCF7 24H-mw-ras12-10.0
Species: Homo sapiens
Database: Enrichr library LINCS L1000 Chem Pert
Set type: genes differentially expressed after treatment with a drug or compound
Resource: https://clue.io/

Up-regulated or higher (81):
- CDHR1 (cadherin related family member 1)
- MBNL2 (muscleblind like splicing regulator 2)
- TMEM258 (transmembrane protein 258)
- CREB3L1 (cAMP responsive element binding protein 3 like 1)
- C6orf62 (chromosome 6 open reading frame 62)
- CAV2 (caveolin 2)
- ARID5B (AT-rich interaction domain 5B)
- ABCA1 (ATP binding cassette subfamily A member 1)
- EP300 (EP300 lysine acetyltransferase)
- BTN3A3 (butyrophilin subfamily 3 member A3)
- APOE (apolipoprotein E)
- EI24 (EI24 autophagy associated transmembrane protein)
- CDK19 (cyclin dependent kinase 19)
- CGGBP1 (CGG triplet repeat binding protein 1)
- LOC389906
- ERLIN1 (ER lipid raft associated 1)
- ATRX (ATRX chromatin remodeler)
- ITGAE (integrin subunit alpha E)
- PRPF18 (pre-mRNA processing factor 18)
- ERGIC3 (ERGIC and golgi 3)
- SH3BP5 (SH3 domain binding protein 5)
- FDFT1 (farnesyl-diphosphate farnesyltransferase 1)
- IGHM (immunoglobulin heavy constant mu)
- RPAP1 (RNA polymerase II associated protein 1)
- GPC1 (glypican 1)
- DTL (denticleless E3 ubiquitin protein ligase adapter)
- MISP (mitotic spindle positioning)
- CD81 (CD81 molecule)
- APBB2 (amyloid beta precursor protein binding family B member 2)
- FOXC2 (forkhead box C2)
- GBE1 (1,4-alpha-glucan branching enzyme 1)
- METTL4 (methyltransferase 4, N6-adenosine)
- KCNK7 (potassium two pore domain channel subfamily K member 7)
- CAPZA2 (capping actin protein of muscle Z-line subunit alpha 2)
- CCR3 (C-C motif chemokine receptor 3)
- BNC2 (basonuclin zinc finger protein 2)
- AMZ2 (archaelysin family metallopeptidase 2)
- RBMX (RNA binding motif protein X-linked)
- USP14 (ubiquitin specific peptidase 14)
- RAC2 (Rac family small GTPase 2)
- LYRM1 (LYR motif containing 1)
- ALDOB (aldolase, fructose-bisphosphate B)
- ERAP1 (endoplasmic reticulum aminopeptidase 1)
- ASRGL1 (asparaginase and isoaspartyl peptidase 1)
- VPS26C (VPS26 endosomal protein sorting factor C)
- LILRB3 (leukocyte immunoglobulin like receptor B3)
- C11ORF48
- BLM (BLM RecQ like helicase)
- PMM2 (phosphomannomutase 2)
- C2orf68 (chromosome 2 open reading frame 68)
- PNP (purine nucleoside phosphorylase)
- EPHA3 (EPH receptor A3)
- CLN3 (CLN3 lysosomal/endosomal transmembrane protein, battenin)
- EMILIN1 (elastin microfibril interfacer 1)
- DDB2 (damage specific DNA binding protein 2)
- NOC2L (NOC2 like nucleolar associated transcriptional repressor)
- ARFRP1 (ARF related protein 1)
- ALMS1 (ALMS1 centrosome and basal body associated protein)
- TAF1A (TATA-box binding protein associated factor, RNA polymerase I subunit A)
- HSPA13 (heat shock protein family A (Hsp70) member 13)
- ANO2 (anoctamin 2)
- FN1 (fibronectin 1)
- PTK2B (protein tyrosine kinase 2 beta)
- PROS1 (protein S)
- SYNGR3 (synaptogyrin 3)
- RAD50 (RAD50 double strand break repair protein)
- CD40 (CD40 molecule)
- SNCA (synuclein alpha)
- LOC100170939
- ARPC2 (actin related protein 2/3 complex subunit 2)
- B3GALT1 (beta-1,3-galactosyltransferase 1)
- PCCB (propionyl-CoA carboxylase subunit beta)
- ATG9A (autophagy related 9A)
- ABAT (4-aminobutyrate aminotransferase)
- KCNJ12 (potassium inwardly rectifying channel subfamily J member 12)
- KCND3 (potassium voltage-gated channel subfamily D member 3)
- CD47 (CD47 molecule)
- BHLHE40 (basic helix-loop-helix family member e40)
- APOB (apolipoprotein B)
- LOXL1 (lysyl oxidase like 1)
- UBQLN2 (ubiquilin 2)

Down-regulated or lower (68):
ATF4, CAMLG, GAR1, BABAM2, MFSD1, FOLH1, PIP4K2B, TNFRSF11B, WIPF2, CACNG2, CCDC15, PAK4, CXCL2, NPR2, EED, ARL1, PKIG, ADAM5, IDH3A, CHRNA4, NRIP2, IRF5, ANKRD12, SATB1, ALDH6A1,
RBCK1, YRDC, GPR161, BCAR3, NAV2, ATP2A3, ITGB5, ARID1A, P2RY2, XK, PTGDR, TACC2, TRAPPC6A, DUSP7, MAPK9, QKI, NRIP3, DNAJA2, BCL6, COA1, PREPL, GPX7, CDC14A, TRAM2, ATP6V1D,
COPS8, EHD2, DCAKD, CAPNS1, CD7, AMD1, ARMH3, FAM53B, GABRG2, GUCY1A2, CAPN9, DNAJC6, PPIA, CNOT4, P2RY14, H4C4, ARL6IP4, OGFOD3
